CPC005 A375 24H-htmt dimaleate-10.0
Homo sapiens, Enrichr library LINCS L1000 Chem Pert

Set type: genes differentially expressed after treatment with a drug or compound
Resource: https://clue.io/

Up-regulated or higher (50):
- CCL5 (C-C motif chemokine ligand 5)
- WDR26 (WD repeat domain 26)
- TBL1Y (transducin beta like 1 Y-linked)
- IDH3A (isocitrate dehydrogenase (NAD(+)) 3 catalytic subunit alpha)
- ATXN7L1 (ataxin 7 like 1)
- BBS7 (Bardet-Biedl syndrome 7)
- FAM53B (family with sequence similarity 53 member B)
- STK10 (serine/threonine kinase 10)
- KDELR3 (KDEL endoplasmic reticulum protein retention receptor 3)
- ASGR2 (asialoglycoprotein receptor 2)
- P2RY2 (purinergic receptor P2Y2)
- RBCK1 (RANBP2-type and C3HC4-type zinc finger containing 1)
- CACNB1 (calcium voltage-gated channel auxiliary subunit beta 1)
- DHX38 (DEAH-box helicase 38)
- CIB2 (calcium and integrin binding family member 2)
- ATG3 (autophagy related 3)
- APOC4 (apolipoprotein C4)
- H3C8 (H3 clustered histone 8)
- DHX9 (DExH-box helicase 9)
- CTNNA1 (catenin alpha 1)
- DPF2 (double PHD fingers 2)
- MLL4
- BNIP3L (BCL2 interacting protein 3 like)
- ITSN2 (intersectin 2)
- NCKAP1 (NCK associated protein 1)
- NTS (neurotensin)
- NOLC1 (nucleolar and coiled-body phosphoprotein 1)
- MTMR1 (myotubularin related protein 1)
- GNAT1 (G protein subunit alpha transducin 1)
- HCN2 (hyperpolarization activated cyclic nucleotide gated potassium and sodium channel 2)
- KCNJ9 (potassium inwardly rectifying channel subfamily J member 9)
- BAHD1 (bromo adjacent homology domain containing 1)
- TALDO1 (transaldolase 1)
- ABCA5 (ATP binding cassette subfamily A member 5)
- P2RY14 (purinergic receptor P2Y14)
- PSME4 (proteasome activator subunit 4)
- CAST (calpastatin)
- KRT33A (keratin 33A)
- IFT122 (intraflagellar transport 122)
- TANC2 (tetratricopeptide repeat, ankyrin repeat and coiled-coil containing 2)
- EHMT1 (euchromatic histone lysine methyltransferase 1)
- KDM6A (lysine demethylase 6A)
- KIAA0509
- ADGRB1 (adhesion G protein-coupled receptor B1)
- RETREG2 (reticulophagy regulator family member 2)
- CCDC25 (coiled-coil domain containing 25)
- PGGHG (protein-glucosylgalactosylhydroxylysine glucosidase)
- COL10A1 (collagen type X alpha 1 chain)
- RAB11B (RAB11B, member RAS oncogene family)
- IL16 (interleukin 16)

Down-regulated or lower (39):
BCR CCR1 NCR3 PGAM1 CUL4B PRNP BRD3OS APOOL PRY CEP76 FOXD2 CALY MT1G CYLD ATP2A3 MARS1 DMAC2 ARL3 MTMR7 LOC100507009 NBR1 MAP2K2 DYRK2 KHDRBS3 ABI2
BBX EPHB1 ZNF862 KAT7 ZNF83 IGHM ZNF821 PVR ZNF10 RPA1 MEIS3P1 GPRASP3 NR2E3 ATRX
